Thymol_A-427
Homo sapiens, Harmonizome dataset Tahoe Therapeutics Tahoe 100M Perturbation Atlas

Thymol perturbation in A-427 cell line (Tahoe Therapeutics)

Set type: drug perturbation
Association: gene-drug perturbation associations by differential expression of gene following drug perturbation
Measurement: gene expression by RNA-seq

Increased expression (100):
SEMA3A DCBLD2 AREG VMP1 TMEM41B SLC2A3 JMJD1C MMP12 ANXA1 PDE4D DLGAP1 ERRFI1 NR5A2 TXNRD1 RTN4 ATP11A CSNK1A1 NFAT5 SCD XPO1 SPATS2 PDGFC ERC1 USP34 TPM3
EGLN1 UAP1 RPS12 EDARADD ARL15 PDE4B YAP1 STARD4 ITGB1 NEBL CRIM1 MBNL1 ANKRD17 PITPNC1 ZBTB20 CARD16 RABGAP1L BMPR2 PCDH9 MARCHF4 ELF2 SMURF2 FBXO11 ANXA5 PHF21A
NCEH1 TBC1D5 ERBIN OSMR PRKCI CAMKMT SPIRE1 SBF2 LRBA PTPRZ1 NFE2L1 RAB6A TFPI TJP1 LGALS12 WWOX EZR BCAS3 RPS2 TBK1 PDIA6 PPP4R1 NIBAN1 ZFAND3 ITGA2
EXOC6B TNPO1 AGAP1 SESN2 PHC3 WSB1 CDC42SE2 ANKRD28 IGF2BP3 XPOT EHBP1 AKT3 ANKRD12 PHLDA1 OLR1 HIPK3 TUBB6 WWTR1 UBE2G1 NUP58 KIF18B ARID2 CTNND1 PTP4A2 AFF1

Decreased expression (100):
- TMSB10 (thymosin beta 10)
- MYL12B (myosin light chain 12B)
- ACTG1 (actin gamma 1)
- PTMA (prothymosin alpha)
- RPL35A (ribosomal protein L35a)
- TPT1 (tumor protein, translationally-controlled 1)
- NAP1L1 (nucleosome assembly protein 1 like 1)
- HSP90B1 (heat shock protein 90 beta family member 1)
- GAPDH (glyceraldehyde-3-phosphate dehydrogenase)
- ATP5F1B (ATP synthase F1 subunit beta)
- NPM1 (nucleophosmin 1)
- IFIH1 (interferon induced with helicase C domain 1)
- RPS24 (ribosomal protein S24)
- AHNAK (AHNAK nucleoprotein)
- HSP90AA1 (heat shock protein 90 alpha family class A member 1)
- RPS21 (ribosomal protein S21)
- LRPPRC (leucine rich pentatricopeptide repeat containing)
- ADIPOR2 (adiponectin receptor 2)
- RPS19 (ribosomal protein S19)
- RAB7A (RAB7A, member RAS oncogene family)
- PTGES3 (prostaglandin E synthase 3)
- NUCKS1 (nuclear casein kinase and cyclin dependent kinase substrate 1)
- RPL23 (ribosomal protein L23)
- HNRNPA2B1 (heterogeneous nuclear ribonucleoprotein A2/B1)
- H1-0 (H1.0 linker histone)
- RPL34 (ribosomal protein L34)
- HSPD1 (heat shock protein family D (Hsp60) member 1)
- HNRNPH1 (heterogeneous nuclear ribonucleoprotein H1)
- EIF4A2 (eukaryotic translation initiation factor 4A2)
- CENPF (centromere protein F)
- RPL19 (ribosomal protein L19)
- CCT4 (chaperonin containing TCP1 subunit 4)
- RPL11 (ribosomal protein L11)
- PPP6R3 (protein phosphatase 6 regulatory subunit 3)
- EGR1 (early growth response 1)
- CCT5 (chaperonin containing TCP1 subunit 5)
- GNAS (GNAS complex locus)
- RPS14 (ribosomal protein S14)
- PTMS (parathymosin)
- CCT6A (chaperonin containing TCP1 subunit 6A)
- EIF4A1 (eukaryotic translation initiation factor 4A1)
- HMGA2 (high mobility group AT-hook 2)
- RPLP0 (ribosomal protein lateral stalk subunit P0)
- RPS27A (ribosomal protein S27a)
- CALM2 (calmodulin 2)
- LMO7 (LIM domain 7)
- INTS6 (integrator complex subunit 6)
- ECT2 (epithelial cell transforming 2)
- YWHAB (tyrosine 3-monooxygenase/tryptophan 5-monooxygenase activation protein beta)
- HSPB1 (heat shock protein family B (small) member 1)
- KHSRP (KH-type splicing regulatory protein)
- DST (dystonin)
- TM4SF1 (transmembrane 4 L six family member 1)
- NOLC1 (nucleolar and coiled-body phosphoprotein 1)
- RPL12 (ribosomal protein L12)
- HMGB1 (high mobility group box 1)
- RPLP1 (ribosomal protein lateral stalk subunit P1)
- TAX1BP1 (Tax1 binding protein 1)
- RPL9 (ribosomal protein L9)
- YBX1 (Y-box binding protein 1)
- ROBO2 (roundabout guidance receptor 2)
- CANX (calnexin)
- KDM3A (lysine demethylase 3A)
- LARP4B (La ribonucleoprotein 4B)
- RPS4X (ribosomal protein S4 X-linked)
- CCDC47 (coiled-coil domain containing 47)
- PSMA7 (proteasome 20S subunit alpha 7)
- LOC102724023 (glutamine amidotransferase class 1 domain containing 3B)
- TUBA1B (tubulin alpha 1b)
- RAD21 (RAD21 cohesin complex component)
- SF3B2 (splicing factor 3b subunit 2)
- CUBN (cubilin)
- RPL32 (ribosomal protein L32)
- HNRNPU (heterogeneous nuclear ribonucleoprotein U)
- RPS9 (ribosomal protein S9)
- RPS5 (ribosomal protein S5)
- MARCHF6 (membrane associated ring-CH-type finger 6)
- HNRNPD (heterogeneous nuclear ribonucleoprotein D)
- PSMD14 (proteasome 26S subunit, non-ATPase 14)
- CLPTM1L (CLPTM1 like)
- DNAJA1 (DnaJ heat shock protein family (Hsp40) member A1)
- RPL8 (ribosomal protein L8)
- NAA15 (N-alpha-acetyltransferase 15, NatA auxiliary subunit)
- EEF1D (eukaryotic translation elongation factor 1 delta)
- DDX5 (DEAD-box helicase 5)
- CDV3 (CDV3 homolog)
- VDAC1 (voltage dependent anion channel 1)
- LRRC23 (leucine rich repeat containing 23)
- RSL1D1 (ribosomal L1 domain containing 1)
- PPDPF (pancreatic progenitor cell differentiation and proliferation factor)
- TCP1 (t-complex 1)
- RPL38 (ribosomal protein L38)
- MSRB3 (methionine sulfoxide reductase B3)
- SLC25A5 (solute carrier family 25 member 5)
- TUBB (tubulin beta class I)
- CNOT1 (CCR4-NOT transcription complex subunit 1)
- HNRNPC (heterogeneous nuclear ribonucleoprotein C)
- PSMD2 (proteasome 26S subunit ubiquitin receptor, non-ATPase 2)
- POU2F1 (POU class 2 homeobox 1)
- AXIN2 (axin 2)
